# A549 ROSCOVITINE 100NM 24H

Organism: Homo sapiens
Source: Enrichr library Sciplex Drug Perturbation Signatures 2025
Set type: genes differentially expressed after treatment with a drug or compound
Resource: https://jaspar.elixir.no/

Up-regulated or higher (500):
MIA2, JMJD1C, NAMPT, NBAS, KIAA0232, CNKSR3, MCM10, GCLC, LONRF2, PRKD1, MRNIP, ZMYND8, PLEC, JAK1, POTEF, CLSPN, GPX2, ATAD2B, FNBP1L, RSRC1, AKR1B10, HNF1B, DCLK2, PCDH9, GPHN,
TOP2A, DDX18, MYADM, FOXK2, ANKRD26, SMAD3, CCDC88A, G3BP1, WIPF2, TAX1BP1, KHDRBS1, TMEM63A, ZNRF3, HNRNPU, NCAPD2, LARP4B, DOCK4, SRSF11, XPO1, GLB1, UBR5, NCAPG2, DSC3, SNRPB, BIRC6,
EP400, TMEM120B, S100A6, HDAC2, UTP20, MBD4, THADA, ADAM9, RAB10, ATAD2, LRCH3, EEF2, DDX5, CENPK, PALLD, RFWD3, EIF4B, RBM15, CKAP4, ITGA3, GAPDH, PHF20, TIMELESS, PPP6R3, RPL37,
DFFA, KANK1, BCAS1, QSER1, CALM1, HCFC1, VTI1A, DHX36, GDI2, SEC14L1, UBAP2L, TFRC, NSD1, BRCA1, NUMBL, RPS6KC1, GLYR1, LDHA, GFOD1, DPP8, TAB3, UBE3C, H2AZ2, MTFR1, TOMM40,
FANCA, ZNF235, MACF1, ITGB1, SMC4, SUMO2, KPNB1, PDLIM5, RECQL, HSP90AA1, RPS6KB1, USP34, HSCB, UBB, GAPVD1, PHKB, MCM8, PAPOLA, ASPH, PITPNC1, STRN, TUBB4B, PUF60, USP6NL, RBFOX2,
MKI67, MTMR3, TXNRD1, MYO9A, NRIP1, CASK, RCOR1, DST, RAI14, UBR4, GLE1, MRPS35, KIF13A, RBM10, ISG20L2, TMEM156, SLC38A7, DGKH, SLC7A5, RSPO3, RPL32, SERPINE2, RPL38, PSMC4, TBC1D14,
TMEM230, HDAC8, STAU2, CD2AP, EPRS1, CEMIP, SH3D19, TIAL1, QTMAN, EIF3L, ASPM, KIF23, CAPRIN1, CD81, M6PR, NAA25, DHX57, SMPD4, RARS2, DSTN, TPD52, ACTN4, PRPF8, SEPTIN6, DNM2,
COL18A1, KIF1B, ATP2A2, MAP1B, LAMA5, FRAS1, NIBAN2, RCBTB1, PFN1, CLASP2, HACD3, DTL, MSH2, RPS6, S100A10, SH3PXD2A, INSR, ANKRD16, CCDC138, TMEM245, RPS27A, XRCC6, C1QBP, SUPT3H, SLC6A6,
ABCC2, IGF2BP1, TPI1, RBL1, RNGTT, TIMCC, CMIP, CYP24A1, ANXA1, AARS1, CNOT10, PRRC2C, KRT7, FAM114A1, WWTR1, IGF1R, PLS3, FNDC3B, SLIT3, LURAP1L, NR6A1, EHMT2, CNOT4, SFPQ, RPL39,
PKM, WASF2, HSPA4, OLA1, NT5DC1, DDX11, MICAL3, USP48, PDS5B, CACNB4, KIF13B, TSPAN14, COL26A1, BCAR3, GPS2, TERF2, CDC5L, PIBF1, CYP4F3, NMT1, GCN1, PTP4A2, METTL8, KDELR1, ZER1,
NTN4, NPLOC4, RNF213, CSNK2A2, CENPF, EEF1A1, POLR1A, PPRC1, ZFHX3, RBMS2, FBXO28, FANCD2, RALGAPB, ERCC3, JOSD2, ANAPC1, RNASE3, CYB561, MOK, SPTBN1, NPDC1, ZYG11B, PTMA, GFRA1, WASHC4,
UBL4A, ARHGAP24, SLC19A1, SLA2, FLNA, LSG1, NQO1, RFX7, TRIM28, SMYD3, NHSL1, POLE, RPL27, HMGA1, LRP1B, LIMK2, PSMD12, CAVIN1, RBMS1, PTEN, PCMT1, CDR2, BAG6, UIMC1, FBXO11,
GTF2IRD1, UQCRFS1, TIMP2, PHIP, PPM1G, EIF1AX, RAB3GAP2, KIF14, TAPT1, KIF3C, EIF4G2, NAP1L4, MRPS34, SEMA3C, YWHAE, GNPDA1, TEAD1, IPO7, FAF1, PRPF31, PACSIN2, KRT8, CARM1, SETD2, ANP32A,
GPBP1, VAV2, PGAP2, CSTF3, VIM, MCFD2, NFIB, APRT, STRN3, UBE2I, EYA3, IQGAP1, ARID4A, PPP2R2D, NAA15, CCDC57, HMMR, AVEN, NIN, NCOA3, TAC4, MYO9B, USP12, ACLY, ACADVL,
UBE2N, ERC1, RPL41, ANO6, KHSRP, FBXL2, ZBTB38, CANT1, CELSR1, TRIO, BLM, SEPTIN11, HSPH1, TNFRSF10A, PDCD11, HNRNPA2B1, ZNF107, FCHO2, DENND5B, EXOC7, SEZ6L2, FBXO17, MSL2, PTGES3, EIF3G,
ZFR, CDC27, SLC22A23, PFKP, PSMD8, PTGES2, KIRREL3, FADS2, CHD9, PBX3, BAZ1B, WNK1, RAPH1, PAICS, CTBP2, LDHB, PAWR, F2RL1, PHC3, DMXL2, KMT2A, NLN, ZNF566, KRT81, SLF2,
UXT, RABL6, DLC1, TMEM258, CLTA, PDE4B, TUBB, PSMA3, PSMD1, SYNE2, TBC1D16, NHS, ABCC1, EEA1, PCM1, UBXN4, VGLL4, FBXW7, H3-3B, YAP1, IFT81, RPS5, CHD7, LPIN1, PUS7,
PCLAF, ASAP1, MLLT3, AKAP12, POLA1, AHCTF1, UBE2D2, ATAD5, NUSAP1, APBB2, UBA2, SERPINA2, RNF216, NT5C2, EIF4E, STK24, HSP90B1, ENO1, ULK4, RPAP3, RBM3, HSP90AB1, CDK12, XRCC2, NXPE3,
RNASE12, AKR1C3, VWA8, CCND3, NUFIP2, VPS45, CLPTM1, POLR2L, PHACTR4, SYT1, RORA, PANK3, CTPS1, GRB2, MIPOL1, MTHFD1, ALDH1A1, TOMM20, GCLM, TTC1, ANKLE2, GMPS, ANKRD52, VPS72, SPPL3,
APPBP2, FLNB, NBEAL1, USP9X, SEPTIN7, DLG1, CBX5, DDX23, PLEKHA6, FOCAD, SEPHS2, MED29, SNX17, HSPD1, SF3B3, SYNE1, ZNF532, POU2F1, SKAP2, PSMB1, PPP3CA, SERPINE1, CCT6A, PPP1CA, POLD3

Down-regulated or lower (499):
ABCC3, ABCC4, ABLIM1, ABR, ABTB2, ACSL3, ADGRL2, AFF4, AGR2, AKR1C2, ALDH3A1, ALDH3B1, AMBRA1, ANK3, ANKRD11, ANKRD28, APP, ARHGAP12, ARHGAP26, ARHGAP32, ARHGAP5, ARHGEF12, ARHGEF28, ARIH2, ARL15,
ARL8B, ASH1L, ATG10, ATL2, ATOSA, ATP1A4, ATP1B1, ATP1B3, ATP6V0A1, ATXN1, ATXN3, ATXN7L1, B4GALT5, BABAM2, BAIAP2L1, BAZ2B, BCAS3, BICC1, BICDL1, BICRAL, BMP6, BMPR1B, BPTF, BRD10, BTBD7,
C1D, CA12, CACNA1D, CALU, CAMK1D, CAMKMT, CAMSAP2, CAPNS1, CARNMT1, CATSPERB, CD151, CD44, CD46, CDHR3, CEACAM6, CEP128, CEP192, CERS6, CFLAR, CHGB, CLASP1, CLDN2, CLU, CNNM1, CNOT2,
CNTN1, CNTNAP3B, COA1, COMMD10, CP, CPEB2, CPEB3, CPLANE1, CPLX2, CREM, CRIM1, CSGALNACT1, CSNK1A1, CSTPP1, CTPS2, CTSD, CUEDC1, CUX1, CYB5B, CYFIP1, CYRIB, CYSTM1, DAG1, DAPK1, DCAF10,
DCAF5, DCAF7, DDB1, DDX17, DEAF1, DENND4A, DHRS3, DIP2B, DIS3L2, DLGAP4, DNAJA3, DNAJC11, DNASE1, DNPEP, DSCAM, DUSP16, DYNC1I2, DYNC2LI1, EFNA5, EGR1, EHBP1, EIF4G3, ELF2, ELF3, ELMO1,
ELP3, EPB41L1, EPS8, ERC2, ERGIC1, ERRFI1, ETFA, EVA1C, EXOC6B, FAM107B, FAM222B, FBXL18, FBXO33, FCGBP, FGD6, FGL1, FHIT, FN1, FNDC3A, FOXJ3, FOXK1, FOXP1, GAB2, GABPB1, GABRB3,
GALNT10, GARRE1, GATAD2B, GCNT3, GIGYF2, GK5, GMDS, GNAQ, GNG12, GORASP2, GOT2, GPCPD1, GPD2, GPR39, GPRC5A, GRAMD1A, GRAMD1B, GRIPAP1, GRN, GSE1, GSPT1, GSR, GULP1, H6PD, HADHA,
HECW1, HIBCH, HIF1A, HIP1, HIPK2, HIPK3, HKDC1, HM13, HNRNPF, HP1BP3, HSPB1, IDI1, IFT52, IGF2BP3, INO80D, INPP4B, INTS9, IRS2, IST1, ITFG1, ITGB5, ITPR2, KATNBL1, KBTBD2, KDM4C,
KEAP1, KIAA1549, KMT2C, KMT2E, LAMB1, LARS1, LDLR, LGSN, LIMCH1, LIMD1, LINGO2, LITAF, LMAN2, LONP1, LPGAT1, LPP, LRMDA, LUC7L3, MACROD2, MAP3K13, MAP3K3, MAP4K4, MAPK6, MAPK8, MARK3,
MBD5, MDM2, MED13L, MED27, MEGF9, METTL16, MICU2, MIGA1, MKLN1, MOSMO, MRE11, MSI2, MTHFD1L, MTUS1, MUC5AC, MUC5B, MUSK, MYDGF, MYO15B, MYO1D, MYO1E, MZT2B, NBEA, NCEH1, NCOA1,
NCOA2, NCOA6, NECTIN2, NEDD4, NEO1, NETO2, NFAT5, NFATC3, NFE2L2, NFX1, NINL, NPAS2, NPEPPS, NR4A1, NR4A2, NRDC, NRG1, NRP1, NSMCE2, NSRP1, NUMB, NUP98, OPA3, OPHN1, OSBPL9,
OST4, P3H4, P4HA1, P4HB, PABPC1, PAN3, PAPPA, PARD3B, PCED1B, PCMTD1, PCYOX1, PDE1C, PDE8A, PDZD8, PHF20L1, PHGDH, PHTF1, PI4KA, PIGB, PIK3C2A, PIK3CB, PKN2, PLA2G4A, PLAA, PLCB1,
PLCB4, PLCD3, PLD5, PLEKHA5, PLEKHG2, PLOD1, PLOD2, POFUT3, POGZ, PPARG, PPFIBP1, PPIB, PPP1R9A, PPP2R3C, PPP2R5C, PPP6R1, PRKAR1A, PRKCA, PRKCE, PRKCSH, PRKD3, PROC, PRPF3, PRTG, PSEN1,
PSME4, PTDSS2, PTPN12, PTPRJ, PTPRK, PTPRM, PUM1, QRICH1, RAB22A, RAB2B, RAB6A, RABGAP1L, RALGAPA2, RAP1B, RAP1GAP2, RARRES1, RBFOX3, RBM26, RBM39, RBM47, RBPMS, RBX1, RETREG3, REV1, REV3L,
RHOBTB1, RHPN2, RIC1, RIN2, RNF13, RNF145, RNF19A, RNF38, RNF43, RO60, RPH3AL, RPL30, RPS19, RPS3, RSL1D1, S100A4, SAMD4A, SEC11A, SEC24D, SEC31A, SEC61A1, SEMA4B, SERINC5, SETBP1, SETD5,
SINHCAF, SIPA1L3, SKIL, SLC12A2, SLC16A4, SLC1A5, SLC20A1, SLC22A3, SLC23A1, SLC25A16, SLC35F3, SLC39A11, SLC4A7, SMAD2, SMARCC1, SNRNP70, SNX1, SNX29, SNX9, SPAG9, SPNS1, SQSTM1, SREBF1, SREBF2, SRGAP1,
SRPK1, SSH1, SSH2, ST3GAL3, ST6GAL2, STAT3, STIM1, STOM, STX3, STXBP3, SUCLG2, SUMF2, SYNGAP1, SYNGR2, TACC1, TANK, TAOK1, TBC1D8, TBX18, TCF12, TCF7L2, TCOF1, TCP11L1, TCTN3, TFPI,
TGOLN2, THOC2, THRB, THSD4, THSD7A, TLE4, TM4SF20, TMC5, TMED3, TMED9, TMEM51, TMEM65, TMEM87A, TMOD3, TNPO2, TPM4, TPT1, TRA2A, TRAPPC1, TRAPPC9, TRIM37, TRIM4, TRNAU1AP, TRPC4AP, TRPM7,
TTC28, TTC7A, TTLL6, TUFM, TUG1, UACA, UBE2E2, UBE2K, UBE2M, UBTF, UEVLD, UNK, UPF3B, URI1, USP32, USP36, USP53, UTY, VASP, VCAN, VPS13C, VPS13D, VPS35L, VPS53, VSIG10,
WASL, WDFY1, WDR20, WDR27, WIPF1, WWP1, XPNPEP3, YEATS2, YIPF5, YWHAQ, ZBTB20, ZBTB4, ZBTB44, ZMAT4, ZMYM2, ZNF207, ZNF212, ZNF292, ZNF33A, ZNF346, ZNF592, ZNF780B, ZSWIM5, ZZZ3
